# AKT2 knockdown 96h PC3

Organism: Homo sapiens
Source: Enrichr library L1000 Kinase and GPCR Perturbations
Set type: genes differentially expressed after knockdown, knockout, mutation or overexpression of the named gene
Resource: https://clue.io/

Up-regulated or higher (300):
ABCG1, ABI3BP, ACR, ACTN2, ACTR3, ACVR1B, ADAM30, ADAMTS5, ADAMTS8, ADGRD2, ADGRF1, AGAP2, AKAP10, ALX3, AP2S1, APIP, APOA2, AQP2, ARHGEF2, ARHGEF38, ARID5B, ASCC1, ATP1B4, ATP2A1, ATP5F1B,
ATXN2L, ATXN8OS, BAZ2A, BCL9, BCORL1, BIN3-IT1, BPHL, BPY2, BTRC, C13ORF41, C22orf46P, C3orf36, CACNA1I, CACNG2, CACNG5, CADM1, CAMK1G, CAPN3, CARD14, CATSPERZ, CBLB, CBLIF, CBY1, CCKAR, CCNJL,
CCR6, CCT8, CD207, CDKN2A-AS1, CEACAM4, CELF3, CEP290, CERS6, CFTR, CHAT, CIITA, CLCN4, CNGB1, CNTNAP3B, COL4A3, COL4A4, CRBN, CRYGA, CRYGB, CST2, CST8, CUL3, CUL9, CXXC4, CYP11A1,
DBT, DDIT4, DGCR11, DKK2, DLGAP2, DMPK, DNAH3, DOP1A, EDN1, EFNB1, ELK1, ELSPBP1, EPB41L5, EPHA5, ERCC5, EXTL1, FAM149A, FAM182B, FAM204A, FER, FGF4, FLJ11710, FLJ20712, FMO4, FRMD4A,
FSTL4, GBF1, GCKR, GFRA2, GGTLC2, GKN1, GOLGA6A, GPC1, GPR31, GPR75, GRIN1, GUCY1A1, GYS2, HACL2, HCN4, HDHD5, HEMK1, HES2, HIVEP1, HNRNPA2B1, HRH3, HSD17B1, HSD17B14, HSF4, HTR3A,
IBA57, IER3, IFNA10, IGFBP2, IL21, IL23A, INF2, ING4, INHA, INSL3, INTS15, ITGB6, KALRN, KCNA1, KCNJ5, KCNK2, KCNV2, KIAA1654, KIF20B, KLHL24, KRTAP2-4, LARP7, LFNG, LILRB5, LIMCH1,
LMF2, LMTK1, LOC100131532, LOC100294145, LOC441601, LOC647070, LOC729164, LOC730227, LRCH1, LRRN2, LRTM1, LY6G6E, LYZL6, MAGEB4, MAMLD1, MAP3K13, MC2R, MC3R, MIER2, MINK1, MMP27, MRTFA, MTMR10, MYF5, MYH1,
MYO3A, MYOM2, N4BP2L1, N4BP2L2-IT2, NBR2, NDST2, NEUROD4, NEUROG3, NFKB2, NFYA, NGF, NIT2, NOD1, NOVA2, NPFF, NPY6RP, NR5A1, NTRK3, NUDT7, OBP2A, OLFM1, OPCML, OPRK1, OR2F1, OR3A2,
OR3A3, OR7A10, OR7E19P, OR7E24, OTUB1, P2RX2, P4HB, PACS2, PAK5, PAM16, PBX2, PCDH1, PCDHGA8, PDC, PDE1B, PDK2, PGRMC2, PIDD1, PIK3R2, PKD1L1-AS1, PNMA3, PPEF2, PPY2P, PRKN, PRMT8,
PRY, PSORS1C1, PXDC1, PYGL, RAP1GAP, RAPGEF3, REPS1, RIMS1, RIN1, RNASEL, RNF208, RNPS1, ROCK2, RP2, RPA4, RPS20, RPS28, SCN10A, SCN2B, SEMA7A, SEMG1, SIK2, SLC13A4, SLC19A4P, SLC24A2,
SLC25A10, SLC25A6, SLC26A1, SMARCA4, SNORA21, SNPH, SOCS1, SOCS7, SOX4, SP3P, SPINT3, SRC, SRSF11, SSTR3, ST3GAL5, STXBP5L, SUGP1, SUSD4, TACR1, TASP1, TBX4, TCAP, TMEM156, TPT1P8, TRAPPC11,
TRIM48, TRMT44, TRPM3, TRPV5, TSKS, TTLL5, UBC, UBR2, USP2, USP3, VPS13D, WAPL, WNT16, WSCD2, ZFAND6, ZFP36L1, ZFP64, ZMYND8, ZNF335, ZNF480, ZNF528, ZNF701, ZNF835, ZPR1P1, ZSWIM8

Down-regulated or lower (300):
ADPGK, NPEPL1, SLC18A1, TAAR3P, MLEC, KIF24, PLK4, ZNF614, FIS1, FAM20B, RPS6, PHLPP2, RASSF8, SLC30A1, UCP3, ANKMY1, CPLX2, COQ4, RPL24, RWDD2A, ALOXE3, FETUB, TRAP1, PCDHB1, GNGT1,
SAA3P, THAP11, ARHGAP11A, DNAI7, RPLP0, MRPS7, ZNF79, CLDN9, NOC2L, CTDSPL, GYPE, TIGAR, RAP2B, LATS1, METTL16, POLA1, CNBP, H2BC3, PPIL2, ELAC1, GGA2, GPKOW, HNRNPU, COMMD4, CEP72,
ELOA, NIPSNAP1, GART, ASNSD1, ABCC8, LSM1, STAT5B, RITA1, MBTPS2, TSPAN4, CTLA4, PCDHA2, CCNB1, HMGB1, RPS3, KPNB1, PIGR, ANAPC1, GFRA3, RUVBL2, HUWE1, WDR4, ELP6, IFNA2, ZNF471,
ASB6, ADGB, CCDC33, PREX2, NCBP1, SRM, FEM1B, PCDHGA1, PIMREG, HYAL4, PTCD1, DCAKD, RPL12, ARF1, SCLY, TDRD1, DNAJC11, ISCA1, CDY1, PDCD2, BMPR1B, PRDM9, KCNC4, VSIG10, NOS3,
DGKE, FAM13C, RBM4, VAC14, RRP1B, PUS1, COPB2, ZIC4, NIN, OR52A1, PEX16, SUV39H1, IFNA6, OXA1L, CCDC30, CLCC1, LCN1, TYMS, ST20, ZNF407, TAF6L, ACHE, TULP1, CCNA2, GRN,
LYN, XPO1, MRPL20, LOC100505960, BIRC5, ATP13A2, DRD3, ZP2, EXOG, IPO4, HNRNPA0, PBOV1, TRPC3, TUBA1B, MAGT1, ALDOA, NUP85, DPF2, UBE3B, NXT1, PPA2, PPIA, NAT10, SSTR1, RUVBL1,
CENPB, TAS2R7, KMT2D, ZNF443, ALG8, ID2B, CDX4, FGF23, HJURP, ARIH2, EMC1, NF2, CRMP1, RPS19, RFPL3S, RPL7, ISG20, RAB8A, MRPS18C, SAE1, TERF2IP, ATXN7L1, RAB2A, SP2, DDX28,
UNC119B, SUMO3, WDR25, KAT6A, TM2D3, SNTB2, PPP4R2, ORAI2, NDUFA2, DCTN5, ELP5, ANXA9, STK25, SUCLG2, UBE2D2, OXT, EHMT1, GPR135, RPL21, S100A6, CAPN11, ASMT, CASP5, NPHP1, ZNF484,
MILR1, NTRK1, TOP3A, AP4E1, SCNN1D, RPS16, LLPH, HCRTR1, HS3ST3B1, RAB9BP1, HABP4, RNH1, KRT84, FOXD2, NRP2, CENPI, FKRP, APTX, SLC35B1, RIPK1, RIT1, PRKACG, CSK, RPL8, G3BP2,
CDK2, PYGO1, PARP1, BPNT2, SF3B3, OPRM1, RXRB, MPHOSPH9, RPA1, ZNF460, DTX2P1-UPK3BP1-PMS2P11, CDK4, UPK3A, FIRRM, POLR3F, TUBA1C, AURKA, SLC30A5, CRYGC, AGBL3, TNK2, TWF1, KDSR, CDH8, TACO1,
H2AC15, GABRG3, HEATR1, S100G, LGALS14, RUNX1, FOXN2, ZNF440, PSTPIP1, CHGA, TMCO1, SNX24, OR7E87P, SDHB, JMJD7, TEX10, LOC100506571, SERGEF, NFE2L1, TPT1, ZNF207, TRMO, OCLM, CCDC86, PUS7,
VHL, PSMB1, CHRNB3, ZSCAN5A, GAN, H3-3B, QSER1, TEDAR, ZNF410, PCDHA9, GNRHR, TUBGCP2, MRPS16, TRBV10-2, CMA1, RUNDC3A, DUS4L, GPR50, ITFG2, ATP6V0A2, SPR, CHM, RS1, PSKH1, PEPD
